# LJP005 HA1E 24H-geldanamycin-0.37

Organism: Homo sapiens
Source: Enrichr library LINCS L1000 Chem Pert
Set type: genes differentially expressed after treatment with a drug or compound
Resource: https://clue.io/

Up-regulated or higher (106):
- LTF (lactotransferrin)
- HSD17B6 (hydroxysteroid 17-beta dehydrogenase 6)
- AURKA (aurora kinase A)
- ABCC5 (ATP binding cassette subfamily C member 5)
- RETREG1 (reticulophagy regulator 1)
- SELENBP1 (selenium binding protein 1)
- PFDN5 (prefoldin subunit 5)
- CLDN18 (claudin 18)
- NISCH (nischarin)
- CLEC11A (C-type lectin domain containing 11A)
- CAST (calpastatin)
- GDPD5 (glycerophosphodiester phosphodiesterase domain containing 5)
- KIZ (kizuna centrosomal protein)
- TBC1D8 (TBC1 domain family member 8)
- SIK1 (salt inducible kinase 1)
- ARMCX1 (armadillo repeat containing X-linked 1)
- FRY (FRY microtubule binding protein)
- HSD17B11 (hydroxysteroid 17-beta dehydrogenase 11)
- C1orf54 (chromosome 1 open reading frame 54)
- EYA2 (EYA transcriptional coactivator and phosphatase 2)
- EIF4B (eukaryotic translation initiation factor 4B)
- HSP90AB1 (heat shock protein 90 alpha family class B member 1)
- YKT6 (YKT6 vesicular SNARE protein)
- EIF2AK3 (eukaryotic translation initiation factor 2 alpha kinase 3)
- HSPH1 (heat shock protein family H (Hsp110) member 1)
- COL3A1 (collagen type III alpha 1 chain)
- NNT (nicotinamide nucleotide transhydrogenase)
- PAK4 (p21 (RAC1) activated kinase 4)
- HPGD (15-hydroxyprostaglandin dehydrogenase)
- CD40 (CD40 molecule)
- PFKM (phosphofructokinase, muscle)
- HSPA2 (heat shock protein family A (Hsp70) member 2)
- LITAF (lipopolysaccharide induced TNF factor)
- GOLGB1 (golgin B1)
- CEBPD (CCAAT enhancer binding protein delta)
- MTUS1 (microtubule associated scaffold protein 1)
- HLA-E (major histocompatibility complex, class I, E)
- HBB (hemoglobin subunit beta)
- BCL6 (BCL6 transcription repressor)
- CDK19 (cyclin dependent kinase 19)
- MYO6 (myosin VI)
- MAOA (monoamine oxidase A)
- PSCA (prostate stem cell antigen)
- FCGRT (Fc gamma receptor and transporter)
- NEDD4L (NEDD4 like E3 ubiquitin protein ligase)
- ADGRG2 (adhesion G protein-coupled receptor G2)
- TCIM (transcriptional and immune response regulator)
- PLAAT3 (phospholipase A and acyltransferase 3)
- PTK2B (protein tyrosine kinase 2 beta)
- IDO1 (indoleamine 2,3-dioxygenase 1)
- LY6E (lymphocyte antigen 6 family member E)
- GRAMD1C (GRAM domain containing 1C)
- CASP7 (caspase 7)
- FGFR2 (fibroblast growth factor receptor 2)
- LAMP3 (lysosome associated membrane protein 3)
- ASS1 (argininosuccinate synthase 1)
- GALC (galactosylceramidase)
- SKP2 (S-phase kinase associated protein 2)
- DDIT4 (DNA damage inducible transcript 4)
- CRISP3 (cysteine rich secretory protein 3)
- OGDHL (oxoglutarate dehydrogenase L)
- SCGB2A1 (secretoglobin family 2A member 1)
- FZD5 (frizzled class receptor 5)
- HECA (HECA ribonucleoprotein granule regulator)
- WFS1 (wolframin ER transmembrane glycoprotein)
- SLPI (secretory leukocyte peptidase inhibitor)
- TPBG (trophoblast glycoprotein)
- FXR1 (FMR1 autosomal homolog 1)
- SFTPC (surfactant protein C)
- PCP4 (Purkinje cell protein 4)
- GLUL (glutamate-ammonia ligase)
- IGFBP2 (insulin like growth factor binding protein 2)
- MME (membrane metalloendopeptidase)
- PBX1 (PBX homeobox 1)
- ATP9A (ATPase phospholipid transporting 9A)
- SPINT2 (serine peptidase inhibitor, Kunitz type 2)
- ASCL1 (achaete-scute family bHLH transcription factor 1)
- KLF5 (KLF transcription factor 5)
- ADGRG6 (adhesion G protein-coupled receptor G6)
- HSPA1A (heat shock protein family A (Hsp70) member 1A)
- COBL (cordon-bleu WH2 repeat protein)
- HSPD1 (heat shock protein family D (Hsp60) member 1)
- TACSTD2 (tumor associated calcium signal transducer 2)
- SLC2A10 (solute carrier family 2 member 10)
- ANXA10 (annexin A10)
- GSTZ1 (glutathione S-transferase zeta 1)
- A2M (alpha-2-macroglobulin)
- ESR1 (estrogen receptor 1)
- CITED2 (Cbp/p300 interacting transactivator with ED-rich tail 2)
- ECHDC2 (enoyl-CoA hydratase domain containing 2)
- UTP14C (UTP14C small subunit processome component)
- RGS2 (regulator of G protein signaling 2)
- TSPYL5 (TSPY like 5)
- PCDH17 (protocadherin 17)
- AGR2 (anterior gradient 2, protein disulphide isomerase family member)
- PIP5K1B (phosphatidylinositol-4-phosphate 5-kinase type 1 beta)
- EPHA4 (EPH receptor A4)
- ITPKB (inositol-trisphosphate 3-kinase B)
- HSPA8 (heat shock protein family A (Hsp70) member 8)
- CD9 (CD9 molecule)
- LRRC1 (leucine rich repeat containing 1)
- NCAPD2 (non-SMC condensin I complex subunit D2)
- KCNJ2 (potassium inwardly rectifying channel subfamily J member 2)
- COL21A1 (collagen type XXI alpha 1 chain)
- MCAM (melanoma cell adhesion molecule)
- KRT13 (keratin 13)

Down-regulated or lower (141):
ACLY ADAM12 ADAMTS1 ADGRG1 AIMP2 AKAP12 ALB ALDH1A3 AMDHD2 ANPEP AP2B1 AREG ARHGEF40 ATP5MC1 AXL BHLHE40 BNIP3 C3 CCL2 CD24 CDH2 CDKN1C CEP170 CFD CLEC2B
COL14A1 COL1A1 COL6A2 COL9A3 COMP CPE CRISPLD2 CXCL12 CXCL14 CXCL8 CYP1B1 CYTH1 CYTL1 DACT1 DHRS2 DLX2 DPYSL3 DSE DSP DUSP10 EGR1 EIF1AX EIF5 ELK3 EPHB2
ETS1 FABP5 FAM216A FBN1 FOSL1 FZD7 G0S2 GFPT2 GGH GRB10 HES1 HMGCS2 HMOX2 ID4 IER2 IER3 IFRD2 IGFBP3 IGFBP6 IGHM IL32 INHBA INSIG1 ITM2A JAG1
JPT1 JUN KLF10 KLF4 KRT14 KRT6B LIF LMCD1 LOX MAF MAFB MAP1B MARCKSL1 MOK MT1X NEFL NKX3-1 NREP NTM PDGFC PDGFD PDZK1IP1 PHLDA1 PHLDA2 PLAGL1
PLAT PLAU PMEPA1 POLD4 POP5 PRKCA PUS7 REG3A RRS1 RUNX1 S100A2 SATB2 SEMA3C SERPINB2 SERPINE1 SERPINE2 SFRP1 SNAI2 SOX4 SOX9 SPARC SPHK1 SPINK2 SRM SRPX
STK10 TAX1BP3 TGFBI THBS2 TIPARP TLE1 TM4SF1 TNC TNFRSF12A TRBC1 TSPAN7 TUBA4A TUBB2A TUBB2B VAT1 VCAN
